Decitabine_NCI-H661
Homo sapiens, Harmonizome dataset Tahoe Therapeutics Tahoe 100M Perturbation Atlas

Decitabine perturbation in NCI-H661 cell line (Tahoe Therapeutics)

Set type: drug perturbation
Association: gene-drug perturbation associations by differential expression of gene following drug perturbation
Measurement: gene expression by RNA-seq

Increased expression (100):
HSP90AB1 MKI67 COL3A1 H1-4 COL5A2 TMSB4X COL11A1 VIM HSP90AA1 EEF2 LOC112694756 NACA AHNAK MYH9 RPL3 MYL6 RPL23 HSPD1 MAP4K4 ACTG1 RPL4 SEMA3C GAPDH STAT3 BAZ1A
COL1A2 ENO1 CENPF TPM3 SPTBN1 MDK ARL6IP1 STMN1 EEF1A1 CALM2 TOP2A CADM2 CKAP2 H1-2 LRMDA SAMD4A CALR SLC38A2 ADGRL2 H1-5 DST TPT1 RPL11 CAVIN1 DYNC1H1
DNAJC5 HSPA5 ASPM SERPINH1 HNRNPA2B1 SET PPIA SNRNP200 HSPH1 SKIL RPS8 STIP1 HNRNPH1 BNIP3 RIGI EIF4G2 ANXA1 HSPA8 BZW1 POLR2A FLNA SSRP1 SRP72 AKAP12 NTM
ABCF1 LMNA HNRNPA3 SSR1 RPLP1 ATP5F1B SSB FNDC3A H1-0 CKAP5 ACIN1 B2M FOXP2 PCDH9 RPS12 NCAPD2 ZC3HAV1 SQSTM1 STAT1 RPS6 EIF4H CSDE1 CHD4 EEF1G SPIRE1

Decreased expression (100):
- TSC22D2 (TSC22 domain family member 2)
- RERE (arginine-glutamic acid dipeptide repeats)
- ZNF292 (zinc finger protein 292)
- ZFAND3 (zinc finger AN1-type containing 3)
- PPP1R12A (protein phosphatase 1 regulatory subunit 12A)
- PHIP (PHIP subunit of CUL4-Ring ligase complex)
- PGAP1 (post-GPI attachment to proteins inositol deacylase 1)
- MRPS30 (mitochondrial ribosomal protein S30)
- STRN3 (striatin 3)
- KMT2E (lysine methyltransferase 2E (inactive))
- FBXO11 (F-box protein 11)
- NFKBIA (NFKB inhibitor alpha)
- ADAM9 (ADAM metallopeptidase domain 9)
- BACH2 (BACH transcriptional regulator 2)
- PFN1 (profilin 1)
- RBM39 (RNA binding motif protein 39)
- FNDC3B (fibronectin type III domain containing 3B)
- CDC73 (cell division cycle 73)
- ARID4B (AT-rich interaction domain 4B)
- PTPN12 (protein tyrosine phosphatase non-receptor type 12)
- MTF2 (metal response element binding transcription factor 2)
- PPP4R1 (protein phosphatase 4 regulatory subunit 1)
- TBC1D12 (TBC1 domain family member 12)
- PRR16 (proline rich 16)
- PUM2 (pumilio RNA binding family member 2)
- RLF (RLF zinc finger)
- URI1 (URI1 prefoldin like chaperone)
- SETD5 (SET domain containing 5)
- NCOR1 (nuclear receptor corepressor 1)
- UBR5 (ubiquitin protein ligase E3 component n-recognin 5)
- RAPGEF2 (Rap guanine nucleotide exchange factor 2)
- MKLN1 (muskelin 1)
- HDAC9 (histone deacetylase 9)
- WAC (WW domain containing adaptor with coiled-coil)
- PICALM (phosphatidylinositol binding clathrin assembly protein)
- WDR43 (WD repeat domain 43)
- KMT2C (lysine methyltransferase 2C)
- ITGAV (integrin subunit alpha V)
- SMURF2 (SMAD specific E3 ubiquitin protein ligase 2)
- ACBD3 (acyl-CoA binding domain containing 3)
- ADGRL3 (adhesion G protein-coupled receptor L3)
- DYRK1A (dual specificity tyrosine phosphorylation regulated kinase 1A)
- NR6A1 (nuclear receptor subfamily 6 group A member 1)
- MED13L (mediator complex subunit 13L)
- RHEB (Ras homolog, mTORC1 binding)
- GALNTL6 (polypeptide N-acetylgalactosaminyltransferase like 6)
- ASH1L (ASH1 like histone lysine methyltransferase)
- CXADR (CXADR cell adhesion molecule)
- QKI (QKI, KH domain containing RNA binding)
- USP3 (ubiquitin specific peptidase 3)
- MARCHF6 (membrane associated ring-CH-type finger 6)
- SOX5 (SRY-box transcription factor 5)
- GPC3 (glypican 3)
- ZMYM2 (zinc finger MYM-type containing 2)
- HELZ (helicase with zinc finger)
- SRP54 (signal recognition particle 54)
- ENAH (ENAH actin regulator)
- NOP58 (NOP58 ribonucleoprotein)
- PDS5A (PDS5 cohesin associated factor A)
- FAM168A (family with sequence similarity 168 member A)
- DENND4C (DENN domain containing 4C)
- DNAJC1 (DnaJ heat shock protein family (Hsp40) member C1)
- SCAF11 (SR-related CTD associated factor 11)
- RAB1A (RAB1A, member RAS oncogene family)
- RBM27 (RNA binding motif protein 27)
- MLLT10 (MLLT10 histone lysine methyltransferase DOT1L cofactor)
- CHD1 (chromodomain helicase DNA binding protein 1)
- AKAP9 (A-kinase anchoring protein 9)
- PLPP1 (phospholipid phosphatase 1)
- SLC2A3 (solute carrier family 2 member 3)
- VEZT (vezatin, adherens junctions transmembrane protein)
- HYCC2 (hyccin PI4KA lipid kinase complex subunit 2)
- ERBB4 (erb-b2 receptor tyrosine kinase 4)
- ACSL3 (acyl-CoA synthetase long chain family member 3)
- ARHGAP12 (Rho GTPase activating protein 12)
- FXR1 (FMR1 autosomal homolog 1)
- CCNL1 (cyclin L1)
- ABL2 (ABL proto-oncogene 2, non-receptor tyrosine kinase)
- NPR2 (natriuretic peptide receptor 2)
- TLK2 (tousled like kinase 2)
- SMAP1 (small ArfGAP 1)
- EVI5 (ecotropic viral integration site 5)
- NHSL1 (NHS like 1)
- CBL (Cbl proto-oncogene)
- RBM33 (RNA binding motif protein 33)
- CAPZA2 (capping actin protein of muscle Z-line subunit alpha 2)
- TRAM1 (translocation associated membrane protein 1)
- KDM5B (lysine demethylase 5B)
- RNF13 (ring finger protein 13)
- SRPK2 (SRSF protein kinase 2)
- GPCPD1 (glycerophosphocholine phosphodiesterase 1)
- TMOD3 (tropomodulin 3)
- GRB2 (growth factor receptor bound protein 2)
- FAM171B (family with sequence similarity 171 member B)
- HS3ST5 (heparan sulfate-glucosamine 3-sulfotransferase 5)
- EGLN1 (egl-9 family hypoxia inducible factor 1)
- PRTG (protogenin)
- HYCC1 (hyccin PI4KA lipid kinase complex subunit 1)
- ATXN2 (ataxin 2)
- MAP4 (microtubule associated protein 4)
